Gene list: DMD
Species: Homo sapiens
Database: Harmonizome dataset LINCS L1000 CMAP CRISPR Knockout Consensus Signatures
Description: dystrophin. The dystrophin gene is the largest gene found in nature, measuring 2.4 Mb. The gene was identified through a positional cloning approach, targeted at the isolation of the gene responsible for Duchenne (DMD) and Becker (BMD) Muscular Dystrophies. DMD is a recessive, fatal, X-linked disorder occurring at a frequency of about 1 in 3,500 new-born males. BMD is a milder allelic form. In general, DMD patients carry mutations which cause premature translation termination (nonsense or frame shift mutations), while in BMD patients dystrophin is reduced either in molecular weight (derived from in-frame deletions) or in expression level. The dystrophin gene is highly complex, containing at least eight independent, tissue-specific promoters and two polyA-addition sites. Furthermore, dystrophin RNA is differentially spliced, producing a range of different transcripts, encoding a large set of protein isoforms. Dystrophin (as encoded by the Dp427 transcripts) is a large, rod-like cytoskeletal protein which is found at the inner surface of muscle fibers. Dystrophin is part of the dystrophin-glycoprotein complex (DGC), which bridges the inner cytoskeleton (F-actin) and the extra-cellular matrix. [provided by RefSeq, Jul 2008] (NCBI Entrez Gene Database, 1756)
Link: https://ncbi.nlm.nih.gov/gene/1756
Set type: gene perturbation
Association: gene-gene associations by differential expression of gene A following perturbation of gene B
Measurement: gene expression by L1000 assay

Increased expression (249):
HSPB1 MAGEA3 MMP1 KRT14 CXCL14 NEAT1 HMGCS1 NNMT PCOLCE KRT17 CYTH1 PLXNC1 CEL RHOBTB3 DYNLL1 TENM3 RGS16 MAGEA12 TCTA ASS1 CCNA2 NUPR1 COL6A3 KRT16 DNAJA3
LOX TIMP3 S100A2 LSS TNC GNAS TXLNA CXCL9 PEG10 PMP22 PGGHG C1QA DDX39A SERPINA1 GREM1 CLTB TWIST1 DKK1 TGFBI TGFB1 SLC20A1 MAGEA1 PLS3 C1QB MMP9
CDH11 HSPB8 SNAI2 STK10 TGFB3 KLF2 MAEA REXO2 KLF6 CLEC2B OSBPL3 PLXNA1 USP32P2 EGR1 LAPTM4B CDK5RAP3 CCN2 CXCL10 NOTCH1 SERPINF1 INHBA CHAC1 SCGN ALDOA SERPING1
EML3 GOLGA8A DLK1 LUC7L3 COL7A1 NR4A1 IFITM3 KLK5 GNA11 GOLIM4 LY6E DDR2 MIR22HG CXCR4 ABCF3 TENT4A ADAMTS1 CDKN2A ACADVL ITPR3 RRBP1 OGT UGT2B17 AKAP8 LPIN1
GCH1 CDC20 PPP1R14B POSTN CA12 AKR1C2 BST2 FKBP11 ARHGEF12 ADM SST AURKB GALNT2 AK1 CD36 AEBP1 C1S SKIC2 COL3A1 LMNA THBS2 CAPN15 FSTL1 CGA P3H2
GABRE PDZD2 ABCB6 COLEC12 NEFM XAF1 PCK1 PLXND1 SERPINB2 AGPAT2 TM4SF1 XPO6 ACTN4 RNPS1 TSKU DSP CXCL13 COL6A2 TAX1BP3 IKBKE MMP11 TRMT1 SLC4A2 CBX1 PLK2
U2AF2 RAPSN RCAN3 PPL COMP GAS6 LAMP5 NSUN5 REV3L ZNF512B SPHK1 SLC29A1 DROSHA PCGF3 HMGN3 BHMT2 CD55 FZD2 TBCD CCNL2 PNISR RARRES2 CCL19 KRT6B EGR3
AIM2 ADARB1 AKR1B10 AMIGO2 CSK BSG MRPL12 LUC7L SLCO2B1 AKR1C1 CD320 MYC ANGPT1 TTR IGHMBP2 UCKL1 NPIPA1 NSUN5P1 COL5A1 CENPT BEX3 PAX6 POLD2 GLS SERPINH1
SPRR1A STAB1 ACSS3 BTBD3 QPRT SPRR1B KRT7 ARHGAP17 UBE2S COXFA4L2 COL6A1 COL1A1 RUNX3 CHERP PDGFRB SIGLEC1 PFN2 HS2ST1 SPRR2B GNG11 SLIT2 SPATA20 ARHGEF1 HES1 DUSP2
RGS4 MX2 ADCY7 PNN SLC2A6 FAM30A FBN2 DLX2 CBS SMAD7 MTA1 STK25 FBLN2 NFATC3 THOC6 HEY1 MGLL FAM193B FARSA ABCG1 FHIP2B IL13RA2 PKD1P1 KRT23

Decreased expression (250):
ADO, MSMB, MPO, TACSTD2, ADD3, MAOA, CD9, CDH3, MS4A3, ACP3, MYB, BHLHE41, FABP7, KRT13, S100P, OLFM4, ALDH5A1, GREB1, CYP1B1, KCNJ16, STEAP1, C1orf54, GPD1L, METRN, RGCC,
ANXA3, PLN, HLA-DQA1, RNASE2, SERINC5, NUDT4, GALNT7, DEFA4, PADI2, OAT, EPCAM, FGFR3, SORD, PDHX, SLC5A6, MYBPC1, BIRC3, SLC1A1, VAMP8, PDE8B, SPINT2, TARP, NEBL, FOXC1, ZBTB18,
GPM6B, NIBAN1, PLGRKT, AGR2, UGP2, PDE4B, GCA, CSGALNACT1, ANXA1, SH3YL1, ENPP4, CDH1, EHF, AOC1, CUX2, CXCL5, IRS2, RLN2, LTF, SLC35E3, GNAQ, TSPAN1, LDB3, TCEAL2, BACH2,
RARRES1, ARG2, MGP, ARHGDIB, MT1M, ALCAM, ZBTB16, FBXO11, RAG1, YPEL5, STK39, PON2, DAZAP2, TNFSF10, GNS, AREG, FUCA1, CFD, ITGB3, KLK2, BMP7, TERF2, RXYLT1, CLDN8, EGR2,
PHLDA1, FXYD3, RASSF2, SERPINA3, TGM2, RNASE3, H2AZ2, ZFP36L2, CYP4B1, LEFTY1, CTBP2, ARHGEF3, WWTR1, PLP1, GRAMD1C, TOR1A, CSTA, GFAP, TAL1, LIPT1, WWOX, SALL1, PBX1, PLAAT4, ITPR1,
FHL1, ADRA2A, SCNN1A, PMP2, CD52, MYO5C, RGS5, RAB33A, GPC4, ABCG2, TGFBR2, ATP1A2, PRKAR2B, PLPBP, PNMA8A, LTA4H, LTBP1, SORBS1, GPR183, LMOD1, GSPT2, ASRGL1, LGALS3, DYRK4, PRKCH,
KIF5C, FBP1, UCHL1, NPY1R, MT1X, ACAT2, AZIN1, FIS1, WFDC2, ADI1, CTSK, PCTP, QKI, TMC5, RAB11FIP1, RLIG1, ARL3, CNN1, OLIG2, RMND1, ANXA11, CD86, HHEX, CNOT8, LILRA2,
EREG, DLD, WDR7, LRP4, DHRS3, SHTN1, RNFT2, PRKACB, DMAC2L, POLE3, SLC15A2, TMEM254, ATG5, RFNG, APOD, SLC4A4, FAR2, CADPS2, ZHX2, CEACAM8, ALDH1A3, SLC12A2, NUDT9, KRCC1, ACSM3,
RRAGA, DNTT, RAD51AP1, PCCA, PIK3C3, PDCD4, RPRD1A, SLC12A1, NTRK2, HOMER2, ZBTB10, ABLIM1, FAM107A, MMP8, TTC39A, ERBB4, MNDA, CLDN10, HAL, CYP39A1, TBL1XR1, FECH, MARCHF8, FA2H, CHRDL1,
TSPAN31, DYNLT3, KLK3, BPHL, PCSK1N, CCDC91, TM6SF1, MMP7, PPP3CB, PRKCQ, CLC, COG5, GAD1, TSPAN6, PLBD1, LTB, STK38L, SLC2A10, HAT1, DHTKD1, ELK4, BIK, XPNPEP1, RAP2A, TGFA
